Gene list: Ataluren_HepG2/C3A
Species: Homo sapiens
Database: Harmonizome dataset Tahoe Therapeutics Tahoe 100M Perturbation Atlas
Description: Ataluren perturbation in HepG2/C3A cell line (Tahoe Therapeutics)
Set type: drug perturbation
Association: gene-drug perturbation associations by differential expression of gene following drug perturbation
Measurement: gene expression by RNA-seq

Increased expression (100):
APOB, IGF2, ERRFI1, TF, CFB, ELL2, HNRNPA1, DSPP, MYH9, AFDN, VPS54, ITPR2, SFTPA2, BHLHE40, PDIA6, C3, KIF5B, ACSL4, EEF2, RAB6A, RBM39, MATR3, SPTBN1, DDIT4, WAC,
SERPINE1, SERPINA5, CPE, PABPC1, PRAG1, A2M, PLEKHA1, SET, LDHA, HSPD1, MTUS1, RPS12, IGF2BP2, SPAG9, KTN1, SF3B1, SETD2, BNIP3, RALGAPA2, SOD2, HNRNPU, CALR, DHRS2, CCNL1, HIF1A,
CD46, FHIP1A, CTNNB1, RBM33, PEG3, KDM3A, HSP90AA1, HSP90AB1, RAPGEF1, CCNY, ICAM1, OLA1, KDM7A, INSIG2, VEGFA, SLK, PSME4, ZNF148, HLF, ABCA1, HNRNPA2B1, RPS7, WAPL, BIRC3, CD109,
DENND5A, ARHGEF12, PELI1, OPTN, ZNF292, OSBPL9, RPL3, PHYHIPL, B4GALT5, ARHGAP9, ATP1B1, TNS1, CUL3, FBXO42, PEG10, CBFA2T2, FNDC3B, FGG, SESTD1, SOS1, JMJD1C, USP7, LSM14A, TPM3, TOP2A

Decreased expression (100):
- SERPINA1 (serpin family A member 1)
- GAPDH (glyceraldehyde-3-phosphate dehydrogenase)
- AKAP12 (A-kinase anchoring protein 12)
- SERPINA3 (serpin family A member 3)
- ITGA2 (integrin subunit alpha 2)
- SLC38A2 (solute carrier family 38 member 2)
- UBC (ubiquitin C)
- APOA2 (apolipoprotein A2)
- TIMP1 (TIMP metallopeptidase inhibitor 1)
- GMDS (GDP-mannose 4,6-dehydratase)
- RPS27A (ribosomal protein S27a)
- FRMD5 (FERM domain containing 5)
- RPS24 (ribosomal protein S24)
- ANKRD1 (ankyrin repeat domain 1)
- ATXN1 (ataxin 1)
- TMSB10 (thymosin beta 10)
- SVIL (supervillin)
- FN1 (fibronectin 1)
- TM4SF1 (transmembrane 4 L six family member 1)
- RPS6 (ribosomal protein S6)
- EHBP1 (EH domain binding protein 1)
- GPC6 (glypican 6)
- DCBLD2 (discoidin, CUB and LCCL domain containing 2)
- HSPA5 (heat shock protein family A (Hsp70) member 5)
- FOXP1 (forkhead box P1)
- ASPH (aspartate beta-hydroxylase)
- IGFBP1 (insulin like growth factor binding protein 1)
- PLIN2 (perilipin 2)
- TPT1 (tumor protein, translationally-controlled 1)
- PARD3 (par-3 family cell polarity regulator)
- RPS8 (ribosomal protein S8)
- AGAP1 (ArfGAP with GTPase domain, ankyrin repeat and PH domain 1)
- FAM107B (family with sequence similarity 107 member B)
- NPAS2 (neuronal PAS domain protein 2)
- AHNAK (AHNAK nucleoprotein)
- HMGA1 (high mobility group AT-hook 1)
- STAT1 (signal transducer and activator of transcription 1)
- GBE1 (1,4-alpha-glucan branching enzyme 1)
- EXT1 (exostosin glycosyltransferase 1)
- GK (glycerol kinase)
- ZBTB20 (zinc finger and BTB domain containing 20)
- SLC2A3 (solute carrier family 2 member 3)
- MAML2 (mastermind like transcriptional coactivator 2)
- EIF4G3 (eukaryotic translation initiation factor 4 gamma 3)
- AHSG (alpha 2-HS glycoprotein)
- P4HB (prolyl 4-hydroxylase subunit beta)
- DLC1 (DLC1 Rho GTPase activating protein)
- ACTG1 (actin gamma 1)
- POTEF (POTE ankyrin domain family member F)
- VCL (vinculin)
- CRIM1 (cysteine rich transmembrane BMP regulator 1)
- LOC112694756 (uncharaterized LOC112694756)
- RPS5 (ribosomal protein S5)
- SAMD4A (sterile alpha motif domain containing 4A)
- PDLIM5 (PDZ and LIM domain 5)
- RPL5 (ribosomal protein L5)
- CTNNA1 (catenin alpha 1)
- IRF2BP2 (interferon regulatory factor 2 binding protein 2)
- PKM (pyruvate kinase M1/2)
- TPM4 (tropomyosin 4)
- AMBP (alpha-1-microglobulin/bikunin precursor)
- MAGI2 (membrane associated guanylate kinase, WW and PDZ domain containing 2)
- UBASH3B (ubiquitin associated and SH3 domain containing B)
- MARCKS (myristoylated alanine rich protein kinase C substrate)
- RRBP1 (ribosome binding protein 1)
- SCD (stearoyl-CoA desaturase)
- RPL9 (ribosomal protein L9)
- DNAH17 (dynein axonemal heavy chain 17)
- MALRD1 (MAM and LDL receptor class A domain containing 1)
- JUN (Jun proto-oncogene, AP-1 transcription factor subunit)
- AFF1 (ALF transcription elongation factor 1)
- MTHFD1L (methylenetetrahydrofolate dehydrogenase (NADP+ dependent) 1 like)
- RPS25 (ribosomal protein S25)
- SRGAP1 (SLIT-ROBO Rho GTPase activating protein 1)
- STK17A (serine/threonine kinase 17a)
- PLXDC2 (plexin domain containing 2)
- LMCD1 (LIM and cysteine rich domains 1)
- SNTB1 (syntrophin beta 1)
- ENO1 (enolase 1)
- MBNL2 (muscleblind like splicing regulator 2)
- RPLP0 (ribosomal protein lateral stalk subunit P0)
- PHLDA1 (pleckstrin homology like domain family A member 1)
- SPDYA (speedy/RINGO cell cycle regulator family member A)
- RPL28 (ribosomal protein L28)
- VMP1 (vacuole membrane protein 1)
- TBC1D8 (TBC1 domain family member 8)
- RPLP2 (ribosomal protein lateral stalk subunit P2)
- SLC20A2 (solute carrier family 20 member 2)
- RPL38 (ribosomal protein L38)
- PTCHD4 (patched domain containing 4)
- TRIO (trio Rho guanine nucleotide exchange factor)
- RPS29 (ribosomal protein S29)
- EIF4A1 (eukaryotic translation initiation factor 4A1)
- TXNRD1 (thioredoxin reductase 1)
- DSTN (destrin, actin depolymerizing factor)
- PLCB1 (phospholipase C beta 1)
- BCL2L1 (BCL2 like 1)
- PARP14 (poly(ADP-ribose) polymerase family member 14)
- IARS1 (isoleucyl-tRNA synthetase 1)
- KYNU (kynureninase)
